Prestwick-685-4705
Homo sapiens, Harmonizome dataset CMAP Signatures of Differentially Expressed Genes for Small Molecules

Set type: small molecule perturbation
Association: gene-small molecule associations by differential expression of gene following small molecule perturbation
Measurement: gene expression by microarray

Increased expression (96):
- AP3B2 (adaptor related protein complex 3 subunit beta 2)
- ICAM1 (intercellular adhesion molecule 1)
- SMIM14 (small integral membrane protein 14)
- FOXA2 (forkhead box A2)
- TAAR5 (trace amine associated receptor 5)
- SMG7 (SMG7 nonsense mediated mRNA decay factor)
- NPR1 (natriuretic peptide receptor 1)
- NFKB2 (nuclear factor kappa B subunit 2)
- GPNMB (glycoprotein nmb)
- ZNF362 (zinc finger protein 362)
- GAP43 (growth associated protein 43)
- FBN1 (fibrillin 1)
- NEFM (neurofilament medium chain)
- CASQ2 (calsequestrin 2)
- VAV2 (vav guanine nucleotide exchange factor 2)
- PDLIM7 (PDZ and LIM domain 7)
- AIM2 (absent in melanoma 2)
- LAMP1 (lysosome associated membrane protein 1)
- SLC7A8 (solute carrier family 7 member 8)
- MALL (mal, T cell differentiation protein like)
- OLFM4 (olfactomedin 4)
- GFI1 (growth factor independent 1 transcriptional repressor)
- AQP3 (aquaporin 3 (Gill blood group))
- IFNA14 (interferon alpha 14)
- HSPB3 (heat shock protein family B (small) member 3)
- ANP32A-IT1 (ANP32A intronic transcript 1)
- AMPD1 (adenosine monophosphate deaminase 1)
- RALGAPA1 (Ral GTPase activating protein catalytic subunit alpha 1)
- TACR1 (tachykinin receptor 1)
- ICOSLG (inducible T cell costimulator ligand)
- DAG1 (dystroglycan 1)
- TLL2 (tolloid like 2)
- CLCN6 (Cl-/H+ antiporter 6)
- RBBP4 (RB binding protein 4, chromatin remodeling factor)
- N4BP2L1 (NEDD4 binding protein 2 like 1)
- BUD31 (BUD31 spliceosome associated protein)
- PIP5K1A (phosphatidylinositol-4-phosphate 5-kinase type 1 alpha)
- TCF3 (transcription factor 3)
- HYAL3 (hyaluronidase 3)
- VEZT (vezatin, adherens junctions transmembrane protein)
- SOX9 (SRY-box transcription factor 9)
- KANSL1L (KAT8 regulatory NSL complex subunit 1 like)
- MTHFR (methylenetetrahydrofolate reductase)
- CAMSAP1 (calmodulin regulated spectrin associated protein 1)
- THOC5 (THO complex subunit 5)
- CCKAR (cholecystokinin A receptor)
- DKK3 (dickkopf Wnt signaling pathway inhibitor 3)
- TNXB (tenascin XB)
- MAP2K7 (mitogen-activated protein kinase kinase 7)
- ZNF710 (zinc finger protein 710)
- CES1 (carboxylesterase 1)
- ZMYND8 (zinc finger MYND-type containing 8)
- CASP1 (caspase 1)
- RPS3A (ribosomal protein S3A)
- A1CF (APOBEC1 complementation factor)
- CNOT4 (CCR4-NOT transcription complex subunit 4)
- MTSS2 (MTSS I-BAR domain containing 2)
- DST (dystonin)
- CHRNA2 (cholinergic receptor nicotinic alpha 2 subunit)
- CCDC181 (coiled-coil domain containing 181)
- TPMT (thiopurine S-methyltransferase)
- SPTLC2 (serine palmitoyltransferase long chain base subunit 2)
- COL4A4 (collagen type IV alpha 4 chain)
- DNM3 (dynamin 3)
- SAFB2 (scaffold attachment factor B2)
- TJAP1 (tight junction associated protein 1)
- CYP1A1 (cytochrome P450 family 1 subfamily A member 1)
- NPVF (neuropeptide VF precursor)
- RALGPS2 (Ral GEF with PH domain and SH3 binding motif 2)
- CDC14A (cell division cycle 14A)
- DLX2 (distal-less homeobox 2)
- CYP1B1 (cytochrome P450 family 1 subfamily B member 1)
- CHD5 (chromodomain helicase DNA binding protein 5)
- PITX1 (paired like homeodomain 1)
- AP1S1 (adaptor related protein complex 1 subunit sigma 1)
- OSBPL10 (oxysterol binding protein like 10)
- CABP2 (calcium binding protein 2)
- ZFTRAF1 (zinc finger TRAF-type and ring finger containing 1)
- ATM (ATM serine/threonine kinase)
- CYP17A1 (cytochrome P450 family 17 subfamily A member 1)
- IGFBP6 (insulin like growth factor binding protein 6)
- MID1 (midline 1)
- HLA-DQA1 (major histocompatibility complex, class II, DQ alpha 1)
- GPSM3 (G protein signaling modulator 3)
- ADAM12 (ADAM metallopeptidase domain 12)
- LTB4R (leukotriene B4 receptor)
- SIX1 (SIX homeobox 1)
- PCDHGA8 (protocadherin gamma subfamily A, 8)
- ZNF230 (zinc finger protein 230)
- H2AX (H2A.X variant histone)
- HMOX1 (heme oxygenase 1)
- MTCP1 (mature T cell proliferation 1)
- ADCY1 (adenylate cyclase 1)
- TNFRSF8 (TNF receptor superfamily member 8)
- UGT2B15 (UDP glucuronosyltransferase family 2 member B15)
- CTBP2 (C-terminal binding protein 2)

Decreased expression (100):
- MTNAP1 (mitochondrial nucleoid associated protein 1)
- SKI (SKI proto-oncogene)
- BCAS1 (brain enriched myelin associated protein 1)
- EFNA3 (ephrin A3)
- LRRC20 (leucine rich repeat containing 20)
- WDR44 (WD repeat domain 44)
- SP1 (Sp1 transcription factor)
- IRF1 (interferon regulatory factor 1)
- REEP4 (receptor accessory protein 4)
- CRYGC (crystallin gamma C)
- ITPKB (inositol-trisphosphate 3-kinase B)
- POMT2 (protein O-mannosyltransferase 2)
- ZNF747 (zinc finger protein 747)
- IFT22 (intraflagellar transport 22)
- OR7E47P (olfactory receptor family 7 subfamily E member 47 pseudogene)
- FBXW7 (F-box and WD repeat domain containing 7)
- IPPK (inositol-pentakisphosphate 2-kinase)
- CIRSR (corepressor of RBPJ and splicing regulator)
- AFF4 (ALF transcription elongation factor 4)
- PTPRCAP (protein tyrosine phosphatase receptor type C associated protein)
- APLP1 (amyloid beta precursor like protein 1)
- ZNF675 (zinc finger protein 675)
- TIGD6 (tigger transposable element derived 6)
- ENTPD7 (ectonucleoside triphosphate diphosphohydrolase 7)
- DCAF13 (DDB1 and CUL4 associated factor 13)
- AGO1 (argonaute RISC component 1)
- RAB3D (RAB3D, member RAS oncogene family)
- GNG4 (G protein subunit gamma 4)
- PAFAH1B2 (platelet activating factor acetylhydrolase 1b catalytic subunit 2)
- TMPRSS3 (transmembrane serine protease 3)
- FILIP1L (filamin A interacting protein 1 like)
- NSUN3 (NOP2/Sun RNA methyltransferase 3)
- SPTLC3 (serine palmitoyltransferase long chain base subunit 3)
- TBX19 (T-box transcription factor 19)
- KLF13 (KLF transcription factor 13)
- TUBB2B (tubulin beta 2B class IIb)
- NEUROD4 (neuronal differentiation 4)
- CLCN2 (chloride voltage-gated channel 2)
- PDE6B (phosphodiesterase 6B)
- SNX16 (sorting nexin 16)
- UBOX5 (U-box domain containing 5)
- CYP26A1 (cytochrome P450 family 26 subfamily A member 1)
- GRTP1 (growth hormone regulated TBC protein 1)
- USP27X (ubiquitin specific peptidase 27 X-linked)
- KLHL28 (kelch like family member 28)
- RPGRIP1L (RPGRIP1 like)
- OAS3 (2'-5'-oligoadenylate synthetase 3)
- NFE2L3 (NFE2 like bZIP transcription factor 3)
- MIA2 (MIA SH3 domain ER export factor 2)
- NEUROD1 (neuronal differentiation 1)
- SERPINE2 (serpin family E member 2)
- OR2F1 (olfactory receptor family 2 subfamily F member 1)
- IER3IP1 (immediate early response 3 interacting protein 1)
- RTL10 (retrotransposon Gag like 10)
- PRKACG (protein kinase cAMP-activated catalytic subunit gamma)
- NLK (nemo like kinase)
- KIF13A (kinesin family member 13A)
- MBTPS2 (membrane bound transcription factor peptidase, site 2)
- PITX2 (paired like homeodomain 2)
- LHX6 (LIM homeobox 6)
- MUC3A (mucin 3A, cell surface associated)
- PMCH (pro-melanin concentrating hormone)
- FRK (fyn related Src family tyrosine kinase)
- SPINK5 (serine peptidase inhibitor Kazal type 5)
- DENND4A (DENN domain containing 4A)
- STK16 (serine/threonine kinase 16)
- GPR27 (G protein-coupled receptor 27)
- HSD17B14 (hydroxysteroid 17-beta dehydrogenase 14)
- EIF5A2 (eukaryotic translation initiation factor 5A2)
- ENTREP1 (endosomal transmembrane epsin interactor 1)
- KRT31 (keratin 31)
- GPC3 (glypican 3)
- TTC23 (tetratricopeptide repeat domain 23)
- GEMIN8 (gem nuclear organelle associated protein 8)
- CHRM3 (cholinergic receptor muscarinic 3)
- TAF15 (TATA-box binding protein associated factor 15)
- PTBP2 (polypyrimidine tract binding protein 2)
- C1orf56 (chromosome 1 open reading frame 56)
- S100A4 (S100 calcium binding protein A4)
- TRIM25 (tripartite motif containing 25)
- MRPL44 (mitochondrial ribosomal protein L44)
- CAMK1 (calcium/calmodulin dependent protein kinase I)
- ABCC4 (ATP binding cassette subfamily C member 4 (PEL blood group))
- CCP110 (centriolar coiled-coil protein 110)
- ABHD17B (abhydrolase domain containing 17B, depalmitoylase)
- CHML (CHM like Rab escort protein)
- NCS1 (neuronal calcium sensor 1)
- PPT2 (palmitoyl-protein thioesterase 2)
- LYRM9 (LYR motif containing 9)
- GDAP1 (ganglioside induced differentiation associated protein 1)
- TMEM254 (transmembrane protein 254)
- SNX15 (sorting nexin 15)
- ZNF468 (zinc finger protein 468)
- JHY (junctional cadherin complex regulator)
- ZNF124 (zinc finger protein 124)
- CYP4F11 (cytochrome P450 family 4 subfamily F member 11)
- CDHR2 (cadherin related family member 2)
- IPO8 (importin 8)
- PMEL (premelanosome protein)
- TRIM52 (tripartite motif containing 52)
